TMEM151B
Homo sapiens, CM4AI KOLF21J CRISPRi Gene Perturbation Atlas, Harmonizome

Up-regulated genes (224):
PDCD1, SH3GL2, ABCA9, STARD9, S100G, GRAP, TOPAZ1, DNAAF6, TM2D2, PNMA6F, FAM153A, FBXO39, TCAP, SLC43A1, AK7, ABCG5, EXOC1L, SEC24C, OR51S1, KLHL41, GPR179, CD160, KRT81, NYAP2, TRH,
CRIPT, CD80, GJB5, TMEM88, CYP4A22, LRRC43, MINDY2, KLRK1, FMN2, HRH1, OR14A16, BORCS5, GRXCR1, PROC, LRG1, MYO16, UBE2D1, TTC22, ANO3, NR1H3, TRIP13, PSKH2, RAB44, TAGAP, WWC2,
GPX6, TAS2R19, WFIKKN2, LGI1, SLC38A8, SMTNL2, CES3, LPIN3, FGF7, NAV3, REM2, NUP50, HSD17B13, GPSM3, CALHM3, SNW1, CLEC4D, DOCK2, GYPE, BCL2L10, DERL3, MNMIP1, TMPRSS6, SLC22A7, SPAG17,
EPCIP, UNC119, BRINP2, CRYBB3, BTC, DMBX1, TAS2R50, TRIML1, ZC3H12D, LTB, LORICRIN, OR51A4, SOWAHB, ZAR1, COG3, RTL9, B3GAT3, TMEM270, BDKRB1, SNAI2, PTPRH, RNF17, PTP4A1, ASGR2, OR56A3,
PRSS37, CIMIP2A, ERAS, PCDHGB3, DUSP12, C1QTNF9B, MUC22, AOC1, DSG3, CTAGE9, TNMD, SLC28A2, S100A14, SPHKAP, FAM217A, F2RL3, CDH22, XPNPEP2, LBHD2, SPRR2G, GLIS2, CEP162, SHBG, FAM25A, ZMYND15,
MSANTD1, ZNF556, AWAT1, FCRLB, ASAH2, VMO1, GPR75, TAL2, ITGAM, ELAVL4, CLEC2A, CHMP2A, CYP2E1, NMBR, SPATS1, CDON, CFC1, FEZF2, MANEAL, CAPN14, IRX5, LGR4, SAXO3, SPATA22, ATOH7,
WDR87, MAPRE2, CXCL1, RASSF10, HNRNPLL, HOXC4, PAX6, GYPA, LRRC72, AMOT, ABCA4, PTGER2, CGB2, CD247, GREM1, ZNF831, KCNE2, IL17B, MAP3K19, ZBED3, CPLANE2, GALNT15, PAX8, LIM2, MAL,
COL9A2, HBA2, UGT2B4, PREB, GTF3C5, RAD17, CHRNB3, OTOP3, PGA4, MUC15, PRSS36, COX7A1, CTSG, CLDN9, NEMF, MAPK11, PDLIM4, EPPIN, FRK, NXPH4, DUSP10, TMEM156, ZC3H11B, FCER1A, MON2,
DACH2, ENTPD2, TLR8, DUOX2, CHORDC1, MAGED1, CD5, ALG10B, HAUS3, PDF, TYR, MINDY4B, TMEM179, MESP1, SAG, TNFRSF11A, KHDRBS2, HCAR1, RAB41, FFAR4, C16orf82, TOP2A, TTF2, MZB1
